LJP006 HT29 24H-PF-562271-10
Homo sapiens, Enrichr library LINCS L1000 Chem Pert

Set type: genes differentially expressed after treatment with a drug or compound
Resource: https://clue.io/

Up-regulated or higher (135):
ABCC1, ACKR3, ACTN1, AKAP12, AKR1B10, AKR1C3, ALDH3A1, APPBP2, ARPP19, ATF3, ATP6V0E2, ATP6V1D, BAG3, CAP2, CCL2, CCN1, CDK5R1, CDKN1A, CELF2, CETN2, CFI, COTL1, CST3, CTSB, CTSL,
CXCL1, CXCL14, CXCL8, CYP1A1, CYP1B1, DNTTIP2, DUSP1, EGR1, ELF4, F2RL1, FABP4, FAM131A, FASTKD5, FCMR, FHL2, FOS, FOSB, FOSL1, FOXJ3, FOXO3, FUCA1, GCLC, GCLM, GDF15, GPM6B,
GRIA2, H1-2, H2BC12, H2BC12L, H2BC8, H3C10, H4C8, HHEX, HLA-DQA1, HLA-DQB1, HMOX1, HSPA6, IFI27, IL6R, INPP1, JUND, KCNK1, KLF10, KLF4, KLHL24, KRT6A, KRT6B, KYNU, LAMC1, LYN,
LYZ, MAFB, MAFF, MALT1, MAPKAPK2, ME1, MECOM, MGAM, MICB, MIR22HG, MLF1, MMP1, MMP10, MYO5A, NFKBIA, NQO1, PDE2A, PDK4, PIR, PLAC8, PPP3R1, PRAME, PRKAR2B, RB1CC1, RBP4,
REG1A, RIT1, RNMT, RRAGC, RUNX3, SAT1, SDC2, SDCBP, SELENBP1, SELENOP, SERPINF1, SERTAD2, SFN, SLC25A14, SLC7A11, SMAD3, SMURF1, SOD2, SPEN, SPTLC2, SRSF11, STK17A, STK26, TENT5A, TFF1,
TFPI, TGFBI, THBS1, TIPARP, TPP1, TSPYL5, TXNRD1, UTP14A, YTHDF1, YWHAZ

Down-regulated or lower (79):
RFTN1 NT5E MSH2 GAPDH RAB2A CD24 POSTN CEACAM1 SKIC8 CAD AURKA PDGFC DPYSL3 CHST2 AEBP1 PIK3C2B ZWILCH CDC45 MRPL12 RAD51 EFEMP1 SKP2 TOP2A GINS2 LDHB
CX3CR1 DBI SULF1 TUBB4B NR3C1 FEN1 INA SLC29A1 TSPAN8 CPD GAS1 RNASEH2A DPYD RGS13 LUM EPB41L4B NPEPL1 NEFH TFPI2 PSMG1 HOPX PPP1R3C C2CD5 ANP32E PAPSS2
SRSF7 RHOBTB3 MPZL2 DHFR TOX3 CCNA2 SPARC BRCA1 ARHGDIA POP4 KCNMA1 ATP2A3 AMIGO2 NECTIN3 SYNCRIP SPINK1 DCN MCAM ALOX5AP ICAM2 PIP LSM6 CCNF POLE2 SORL1
MYH10 ST6GAL1 AURKB ELF5
